Gene list: Mef2d KD mouse GSE47150 sample 366
Species: Mus musculus
Database: Enrichr library Gene Perturbations from GEO
Study: GSE47150
Set type: genes differentially expressed after knockdown, knockout, mutation or overexpression of the named gene
Resource: http://www.ncbi.nlm.nih.gov/geo/

Up-regulated or higher (329):
Aco2, Acot7, Actb, Actg1, Akr1a1, Aldoc, Amph, Ap2m1, Aplp1, Apoe, Arpc3, Atp1b1, Atp5f1a, Atp5f1d, Atp5mc3, Atp5me, Atp5mf, Atp5pb, Atp5pd, Atp5pf, Atp6ap1, Atp6ap2, Atp6v0c, Atp6v0d1, Atp6v0e2,
Basp1, BC094435, Bex1, Bex2, Bex3, Bhlhe22, Bnip3, Bsg, C1qbp, Calm2, Calr, Cct5, Cct6a, Cd24a, Cd81, Cfl1, Chchd2, Ckb, Cox4i1, Cox5a, Cox5b, Cox6a1, Cox6b1, Cox6c, Cox7a2,
Cox8a, Coxfa4, Cpe, Crmp1, Cst3, Ctnnb1, Ctxn1, Dbi, Dnaja1, Dner, Dpysl2, Dstn, Dynll1, Dynll2, Eef1a1, Eef1a2, Eef1b2, Eef1g, Eid1, Eif3f, Eif4a1, Eif4a2, Eif5a, Elob, Enc1,
Eno1b, Ero1a, Fabp7, Fnbp1l, Fth1, Ftl1, Gabarap, Gap43, Gapdh, Gm10268, Gm10269, Gm10335, Gm10709, Gm12191, Gm12508, Gm13363, Gm13430, Gm16374, Gm16409, GM19420, GM19558, Gm2710, GM3601, Gm4076, Gm5526,
Gm5805, Gm6788, Gm8225, Gm9790, Gnb2, Gng3, Gpi1, Gpm6a, Gpm6b, Gpx4, H2ac23, H3f3b, H3f5, Higd2a, Hint1, Hmgn1, Hmgn2-ps1, Hsbp1, Hsp90aa1, Hsp90ab1, Hspa8, Hspd1, Iqschfp, Itm2c, Laptm4a,
Ldha, Ldhb, LOC100044627, LOC100048552, LOC100503055, LOC100503721, LOC630855, Ly6h, Fez1, Map1lc3a, Mdh2, Mfge8, Mien1, Mlf2, Morf4l1, Morf4l1-ps1, Morf4l2, Mpc1, Pfn2, Mrfap1, Mt1, Mt2, Mt3, Psap, Myl6,
Naca, Nbea, Nckap1, Ndfip1, Ndrg4, Ndufa1, Ndufa12, Ndufa13, Ndufa3, Ndufa8, Ndufb5, Ndufc1, Ndufv3, Nedd8, Nme1, Nme2, Nnat, Nptn, Nrep, Nsmf, Oaz1, Oaz1-ps, Olfm1, Olig1, Oxct1,
Pabpc1, Pcna, Pdcd5, Pebp1, Pgam1, Pgk1, Pgrmc1, Pkm, Pomp, Ppia, Ppib, Ppp2r1a, Prnp, Psma2, Psma4, Psmb4, Psmb7, Ptges3, Ptma, Rab3a, Rbbp7, Rheb, Snurf, Rpl10, Rpl10a,
Rpl11, Rpl13, Rpl13a, Rpl15, Rpl17-ps10, Rpl17-ps9, Rpl18, Rpl18a, Rpl19, Rpl23, Rpl23a, Rpl24, Rpl26, Rpl28, Rpl3, Rpl31-ps12, Rpl32, Rpl35, Rpl35a, Rpl36al, Rpl36a, Rpl37a, Rpl37rt, Rpl38, Rpl39-ps1, Rpl4,
Rpl41, Rpl6, Rpl7, Rpl7a, Rpl8, Rpl9, Rplp0, Rplp1, Rplp2, Rps10, Rps11, Rps14, Rps15, Rps15a, Rps16-ps2, Rps17, Rps18-ps6, Rps2, Rps20, Rps21, Rps23, Rps24, Rps26, Rps27a, Rps27rt,
Rps28, Rps29, Rps3a1, Rps4x, Rps5, Rps6-ps4, Rps7, Rps8, Rpsa, Rtn1, Rtn3, Scg3, Sdhb, Selenow, Serinc1, Serpine2, Sh3bgrl3, Slc25a4, Snap25, Snap47, Snca, Snrpe, Snx17, Snx3, Acat2,
Sparcl1, Srsf5, Stmn1, Stmn2, Stmn3, Stmn4, Swi5, Sybu, Tbcb, Tecr, Thy1, Tkt, Tma7, Tmsb10, Tmsb4x, Tomm6, Tpi1, Tsc22d1, Tspan13, Tspan3, Tspan7, Tspyl4, Tuba1a, Tuba1b, Tubb2a,
Tubb2a-ps2, Tubb2b, Tubb3, Tubb5, Ubb-ps, Ubc, Uba52, Uchl1, Uqcr11, Uqcrb, Uqcrc1, Uqcrc2, Uqcrfs1, Uqcrh, Vcp, Vdac1, Vdac2, Vdac3, Vps28, Vsnl1, Vti1b, Wasf1, Ywhab, Ywhae, Ywhah,
Ywhaq, Ywhaz, Zbtb18

Down-regulated or lower (271):
1110038F14Rik, 2210016L21Rik, 4930442G15Rik, 4930552P12Rik, Aars1, Aars2, Abi3, Acaa1a, Adat3, Ahcy, Aldh3a2, Allc, Amy2a4, Ang2, Ap1b1, Armcx2, Asb6, Atcay, Atf4, Bach2, Bambi-ps1, Bbs5, BC055324, Bgn, Bhmt,
Bloc1s1, Blvrb, Bnip3l, Brinp1, Bzw2, C1rb, Capn2, Carlr, Ccdc47, Ccnd1, Ccnd3, Cdh1, Cdsn, Cela1, Cela3b, Cenpi, Chn2, Clu, Cmas, Cnot8, Col6a1, Commd4, Copg1, Cops8, Coq2,
Coro2b, Cse1l, Csk, Csprs, Ctbp1, Ctif, Ctrb1, Cyp2d26, Cyp2e1, Cyp4a10, Dad1, Dcp2, Ddx42, Defa-rs10, Defa5, Dnajc7, Dppa5a, Dusp6, E2f2, Ears2, Ebp, Efl1, Emg1, Eml3, Eno1,
Entpd2, Ercc5, Etv5, Faap24, Fabp5, Fah, Fam149a, Fau, Ferry3, Fkbp10, Fkbp8, Flcn, Fmc1, Fmo1, Gamt, Garin2, Gchfr, Gga2, Galt, Git1, Glmp, Gm14226, Gm1965, Gpc1, Gpr61,
Grhl1, Gstt3, Hba-x, Hdac1, Hdac4, Hdac7, Hes1, Hey1, Hey2, Hmgb1l, Hps4, Hspb9, Idh3b, Ier5, Iffo1, Ifi30, Ift70b, Inpp5a, Itgb1bp1, Jpt2, Kera, Kif2c, Klk1, Krt1, Lamp1,
Leng8, Lim2, LOC100504120, LOC664787, Lrif1, Lrrc19, Lrrc74b, Lyz1, Maea, Mael, Map7d1, Mapkapk3, Mars1, Matn2, Mcpt4, Mex3b, Mex3c, Mfap5, Mgat4b, Mgst1, Mrpl37, Ms4a1, Mtmr12, Myl12a, Myoz1,
Nbeal2, Ncapd2, Ndufa2, Ndufb3, Nfe2l1, Nifk, Nmur2, Nop2, Npdc1, Nr1h2, Nsmce4a, Ntan1, Ntsr1, Nucb1, Oaf, Oas1h, Oca2, Olfml1, Olfml2a, Otud1, Oxct2a, Pdia4, Pex11a, Pex13, Pheta1,
Pitpna, Pls3, Polg2, Pon1, Popdc3, Prelid3a, Prps1l3, Prss35, Ptp4a1, Pvalb, Pxdn, Rab11fip5, Rai2, Rangrf, Rasa3, Rdm1, Reg3b, Rev1, Rgcc, Rhox13, Rnase1, Rnaseh2c, Robo4, Rpl7l1, Rps6,
Sav1, Sdc1, Sec13, Sec23b, Sema4a, Serpinf1, Serping1, Sf3b4, Sft2d3, Sftpb, Sgtb, Sh2d3c, Sh3bp1, Sh3pxd2b, Sirt2, Slc25a15, Slc30a7, Slc44a2, Slc4a2, Slc6a8, Smarcal1, Smim7, Snrpd1, Snrpd2, Snx4,
Spanxn4, Spg21, Srpk1, St6galnac2, Sumo2, Sv2b, Tbc1d10c, Tdrg1, Tekt4, Tent5c, Thap11, Ticam1, Tinf2, Tlcd1, Tmem14c, Tmem175, Tmem184b, Tnfaip1, Tnfrsf18, Tnp1, Tpsg1, Tpst2, Tspyl5, Tuft1, Txk,
Ube2a, Ubqln3, Ugt2b37, Ulbp1, Vamp8, Vcpkmt, Vps26a, Wdhd1, Wdr36, Wdr38, Wrap53, Xkr5, Ypel5, Zbed6, Zc3h12a, Zc3h18, Zfp217, Zfp688, Zfp74, Zfp750, Sp2
